merbromin-3700
Homo sapiens, Harmonizome dataset CMAP Signatures of Differentially Expressed Genes for Small Molecules

Set type: small molecule perturbation
Association: gene-small molecule associations by differential expression of gene following small molecule perturbation
Measurement: gene expression by microarray

Increased expression (99):
- ADAM20 (ADAM metallopeptidase domain 20)
- ADGRL3 (adhesion G protein-coupled receptor L3)
- ANXA10 (annexin A10)
- ARMCX4 (armadillo repeat containing X-linked 4)
- ATP10A (ATPase phospholipid transporting 10A (putative))
- B9D1 (B9 domain containing 1)
- BMP7 (bone morphogenetic protein 7)
- CACNB1 (calcium voltage-gated channel auxiliary subunit beta 1)
- CALML3 (calmodulin like 3)
- CAMKV (CaM kinase like vesicle associated)
- CCDC57 (coiled-coil domain containing 57)
- CCL16 (C-C motif chemokine ligand 16)
- CCL18 (C-C motif chemokine ligand 18)
- CFAP68 (cilia and flagella associated protein 68)
- CHI3L1 (chitinase 3 like 1)
- CHI3L2 (chitinase 3 like 2)
- CLTA (clathrin light chain A)
- CNGA1 (cyclic nucleotide gated channel subunit alpha 1)
- COPZ2 (coat protein complex I subunit zeta 2)
- DDX3X (DEAD-box helicase 3 X-linked)
- DNAAF1 (dynein axonemal assembly factor 1)
- EGR1 (early growth response 1)
- ERG28 (ergosterol biosynthesis 28 homolog)
- ETS1 (ETS proto-oncogene 1, transcription factor)
- FABP3 (fatty acid binding protein 3)
- FAM234B (family with sequence similarity 234 member B)
- FGA (fibrinogen alpha chain)
- FGFR2 (fibroblast growth factor receptor 2)
- FZD5 (frizzled class receptor 5)
- GALNT3 (polypeptide N-acetylgalactosaminyltransferase 3)
- GPR137 (G protein-coupled receptor 137)
- GRIN1 (glutamate ionotropic receptor NMDA type subunit 1)
- GRM1 (glutamate metabotropic receptor 1)
- GRM8 (glutamate metabotropic receptor 8)
- HBE1 (hemoglobin subunit epsilon 1)
- HNRNPH1 (heterogeneous nuclear ribonucleoprotein H1)
- IFI44L (interferon induced protein 44 like)
- IFIT3 (interferon induced protein with tetratricopeptide repeats 3)
- IGSF1 (immunoglobulin superfamily member 1)
- INVS (inversin)
- ITGA8 (integrin subunit alpha 8)
- ITGB7 (integrin subunit beta 7)
- ITPR2 (inositol 1,4,5-trisphosphate receptor type 2)
- JUND (JunD proto-oncogene, AP-1 transcription factor subunit)
- KCNH6 (potassium voltage-gated channel subfamily H member 6)
- KIF5A (kinesin family member 5A)
- KIR2DL5A (killer cell immunoglobulin like receptor, two Ig domains and long cytoplasmic tail 5A)
- KLF3 (KLF transcription factor 3)
- LARP4B (La ribonucleoprotein 4B)
- LGALS14 (galectin 14)
- MAGEC3 (MAGE family member C3)
- MMP14 (matrix metallopeptidase 14)
- MPPE1 (metallophosphoesterase 1)
- MTRF1L (mitochondrial translation release factor 1 like)
- MTSS2 (MTSS I-BAR domain containing 2)
- MYCL (MYCL proto-oncogene, bHLH transcription factor)
- N4BP2L1 (NEDD4 binding protein 2 like 1)
- NAB1 (NGFI-A binding protein 1)
- NDUFB7 (NADH:ubiquinone oxidoreductase subunit B7)
- NFKB2 (nuclear factor kappa B subunit 2)
- NOTCH4 (notch receptor 4)
- OVOL1 (ovo like transcriptional repressor 1)
- PCDHB3 (protocadherin beta 3)
- PDE6C (phosphodiesterase 6C)
- PLCE1 (phospholipase C epsilon 1)
- PLCH1 (phospholipase C eta 1)
- PLEKHS1 (pleckstrin homology domain containing S1)
- PML (PML nuclear body scaffold)
- PRB4 (proline rich protein BstNI subfamily 4)
- PTPN2 (protein tyrosine phosphatase non-receptor type 2)
- RABEP1 (rabaptin, RAB GTPase binding effector protein 1)
- RARRES2 (retinoic acid receptor responder 2)
- RASGRF1 (Ras protein specific guanine nucleotide releasing factor 1)
- RBFOX1 (RNA binding fox-1 homolog 1)
- RBM48 (RNA binding motif protein 48)
- RFXAP (regulatory factor X associated protein)
- RUNX1 (RUNX family transcription factor 1)
- SCN1B (sodium voltage-gated channel beta subunit 1)
- SEMA4D (semaphorin 4D)
- SLC5A2 (solute carrier family 5 member 2)
- SNCA (synuclein alpha)
- SSX1 (SSX family member 1)
- SYN2 (synapsin II)
- SYT2 (synaptotagmin 2)
- TBC1D30 (TBC1 domain family member 30)
- TM4SF4 (transmembrane 4 L six family member 4)
- TMEM259 (transmembrane protein 259)
- TNS1 (tensin 1)
- TPM1 (tropomyosin 1)
- TRIM10 (tripartite motif containing 10)
- TRIM3 (tripartite motif containing 3)
- TRIO (trio Rho guanine nucleotide exchange factor)
- TSPAN9 (tetraspanin 9)
- WNT6 (Wnt family member 6)
- XIAP (X-linked inhibitor of apoptosis)
- XPNPEP1 (X-prolyl aminopeptidase 1)
- ZNF222 (zinc finger protein 222)
- ZNF43 (zinc finger protein 43)
- ZNF771 (zinc finger protein 771)

Decreased expression (96):
- ITIH2 (inter-alpha-trypsin inhibitor heavy chain 2)
- PCDHA9 (protocadherin alpha 9)
- NPTX1 (neuronal pentraxin 1)
- SNTG1 (syntrophin gamma 1)
- CFAP69 (cilia and flagella associated protein 69)
- APBB1 (amyloid beta precursor protein binding family B member 1)
- LRP2 (LDL receptor related protein 2)
- ABCB9 (ATP binding cassette subfamily B member 9)
- KIF13A (kinesin family member 13A)
- KMT5A (lysine methyltransferase 5A)
- SCN8A (sodium voltage-gated channel alpha subunit 8)
- AGT (angiotensinogen)
- ACADS (acyl-CoA dehydrogenase short chain)
- TESPA1 (thymocyte expressed, positive selection associated 1)
- SAYSD1 (SAYSVFN motif domain containing 1)
- CUZD1 (CUB and zona pellucida like domains 1)
- CHEK2 (checkpoint kinase 2)
- GABRA2 (gamma-aminobutyric acid type A receptor subunit alpha2)
- PLAAT4 (phospholipase A and acyltransferase 4)
- ZNF76 (zinc finger protein 76)
- MRM1 (mitochondrial rRNA methyltransferase 1)
- OSMR (oncostatin M receptor)
- GTF2I (general transcription factor IIi)
- SP4 (Sp4 transcription factor)
- PMCHL1 (pro-melanin concentrating hormone like 1 (pseudogene))
- MILR1 (mast cell immunoglobulin like receptor 1)
- ZNF639 (zinc finger protein 639)
- A1CF (APOBEC1 complementation factor)
- ENO3 (enolase 3)
- RPRM (reprimo, TP53 dependent G2 arrest mediator homolog)
- CLDN11 (claudin 11)
- GBP2 (guanylate binding protein 2)
- GPR21 (G protein-coupled receptor 21)
- GNG7 (G protein subunit gamma 7)
- ZNF747 (zinc finger protein 747)
- ENOX1 (ecto-NOX disulfide-thiol exchanger 1)
- CCDC121 (coiled-coil domain containing 121)
- AGMAT (agmatinase (putative))
- NDNF (neuron derived neurotrophic factor)
- OR7E156P (olfactory receptor family 7 subfamily E member 156 pseudogene)
- KCNB1 (potassium voltage-gated channel subfamily B member 1)
- SLC66A1 (solute carrier family 66 member 1)
- CDHR2 (cadherin related family member 2)
- CA9 (carbonic anhydrase 9)
- PAQR5 (progestin and adipoQ receptor family member 5)
- GALK1 (galactokinase 1)
- MAGEA5P (MAGE family member A5, pseudogene)
- ATAD5 (ATPase family AAA domain containing 5)
- MC1R (melanocortin 1 receptor)
- CCDC186 (coiled-coil domain containing 186)
- RPGRIP1L (RPGRIP1 like)
- C1orf105 (chromosome 1 open reading frame 105)
- RNF122 (ring finger protein 122)
- CACNG4 (calcium voltage-gated channel auxiliary subunit gamma 4)
- KRT86 (keratin 86)
- SCGB2A2 (secretoglobin family 2A member 2)
- ACSS3 (acyl-CoA synthetase short chain family member 3)
- ETV6 (ETS variant transcription factor 6)
- TRIM25 (tripartite motif containing 25)
- ENTREP1 (endosomal transmembrane epsin interactor 1)
- CEP41 (centrosomal protein 41)
- BICC1 (BicC family RNA binding protein 1)
- RGCC (regulator of cell cycle)
- CPB1 (carboxypeptidase B1)
- KRT17 (keratin 17)
- CACNA2D2 (calcium voltage-gated channel auxiliary subunit alpha2delta 2)
- POPDC2 (popeye domain cAMP effector 2)
- SLITRK5 (SLIT and NTRK like family member 5)
- CNTN1 (contactin 1)
- KLHL25 (kelch like family member 25)
- LYPD3 (LY6/PLAUR domain containing 3)
- KCTD17 (potassium channel tetramerization domain containing 17)
- CHRNA10 (cholinergic receptor nicotinic alpha 10 subunit)
- MAPK8IP1 (mitogen-activated protein kinase 8 interacting protein 1)
- GPRASP3 (G protein-coupled receptor associated sorting protein family member 3)
- PALMD (palmdelphin)
- ADGRL2 (adhesion G protein-coupled receptor L2)
- SMO (smoothened, frizzled class receptor)
- CCDC71 (coiled-coil domain containing 71)
- DIO3 (iodothyronine deiodinase 3)
- NAALAD2 (N-acetylated alpha-linked acidic dipeptidase 2)
- SPIDR (scaffold protein involved in DNA repair)
- NPHP1 (nephrocystin 1)
- RALGPS2 (Ral GEF with PH domain and SH3 binding motif 2)
- CD3D (CD3 delta subunit of T-cell receptor complex)
- EXD3 (exonuclease 3'-5' domain containing 3)
- CD80 (CD80 molecule)
- IFI6 (interferon alpha inducible protein 6)
- ELAVL3 (ELAV like RNA binding protein 3)
- WDR62 (WD repeat domain 62)
- GSTT4 (glutathione S-transferase theta 4)
- FBXO46 (F-box protein 46)
- GDPD3 (glycerophosphodiester phosphodiesterase domain containing 3)
- TNS4 (tensin 4)
- STON1 (stonin 1)
- MTHFSD (methenyltetrahydrofolate synthetase domain containing)
